bleomycin mus musculus gpl6885 gse37635 chdir
Mus musculus, Enrichr library Drug Perturbations from GEO 2014

Study: GSE37635
Set type: genes differentially expressed after treatment with a drug or compound
Resource: http://www.ncbi.nlm.nih.gov/geo/

Up-regulated or higher (132):
Ackr1, Adgre1, Aoah, Arg1, Arhgef39, Atg9b, Aurka, Bcl2a1d, Birc5, C1qa, C1qb, C1qc, Ccl12, Ccl6, Ccl7, Ccl8, Ccl9, Ccna1, Ccnb1, Ccng1, Ccr5, Cd177, Cd180, Cd300lf, Cd33,
Cd6, Cd68, Cd84, Cdc20, Cdca8, Cdk1, Cdkn1a, Cenpn, Chil3, Chodl, Clca1, Cldn4, Clec4d, Clec4n, Clec7a, Clspn, Coxfa4l3, Cx3cr1, Cxcl9, Cxcr1, Dbp, Diaph3, Espl1, Eya3, F10,
Fcgr1, Fignl1, Fst, Fxyd4, Rgs16, Gdf15, Gdf3, Gp2, Gpnmb, Gpr176, Gpr65, Gramd2a, Gtse1, H2ac10, H2ac12, H2ac15, H2ac21, H2ac7, Ifit3, Igfbp2, Il1rn, Irf7, Isg15, Itm2a, Kif18b,
Kif22, Kif2c, Kng1, Kynu, Lama1, Lamc2, Lcn2, Lilrb4a, Lilrb4b, Ly86, Mgmt, Mmp12, Mmp13, Ms4a6d, Ms4a7, Ncf1, Ndnf, Oas1g, Oasl1, Pbk, Pdyn, Phf11, Pira11, Pla1a, Plk1,
Retnla, Rhof, Rsad2, Saa3, Serpina3f, Serpina3g, Serpina3n, Sfrp1, Spp1, Siglec1, Sirpb1a, Slc11a1, Slc16a6, Slc26a4, Slc7a11, Slc7a8, Smurf1, Spag5, Spdl1, Sprr1a, Svop, Timp1, Tk1, Tlr1, Tlr13,
Tmem214, Tnc, Tnfrsf11b, Tnfrsf18, Top2a, Wfdc12, Wfdc17

Down-regulated or lower (17):
Cytl1, Hspa1a, Adamts5, Casq2, Nrxn2, Upk3b, Irs3, Asgr1, Tspan18, Tmem45b, Thrsp, Thbs3, Bmp6, Gkn3, Pbx1, Ckm, Npr3
